# CPC007 A375 24H-ncgc00183690-01-10.0

Organism: Homo sapiens
Source: Enrichr library LINCS L1000 Chem Pert
Set type: genes differentially expressed after treatment with a drug or compound
Resource: https://clue.io/

Up-regulated or higher (186):
DKK3 GAL3ST1 TANC2 P2RY13 NOSIP BIRC2 C5 CEP76 ATXN2L APEH BTF3P11 DOCK6 KAT7 APOF TCERG1 CCDC144A NKAPD1 NRG1 NR0B2 CCR9 PLCE1 PRPF18 BRD3OS CDH3 EIF5B
GYPA AASS OAT KDM4A DHX9 GTF2H3 UBE2C TALDO1 TAFAZZIN APOE H2BC8 CLN8 ATP2B3 CEP170 ITGA4 GUF1 HLA-F-AS1 AKT1 ABI2 PPP2R5D FCER1G C2CD5 ASRGL1 KCNK5 KDM4B
CPD DCAF10 ASAP2 HEMK1 DDX31 PAX4 CCKBR HTRA1 ABCC5 DBH UFM1 MLX KIAA0894 ADAM28 GZMA CD55 GHR MAGOHB CD300A MVB12B CCDC30 NRXN2 FLJ42627 DTX2 GABRA3
PGAM1 PRB1 YIPF1 ID2 ARHGAP28 CTBP2 GREM2 UBQLN2 CDKN2D SMNDC1 CALU HAVCR1 APAF1 HLF NUDT21 ERAL1 ARL4A AQP1 ATP6V1F CENPS ALDH3A2 CASP6 GPSM3 TCF3 PSMB5
KHDRBS3 PAGR1 ERG AP2S1 CYP4A11 ANP32A ALG8 MTERF3 NPR1 ABCC8 DCAF11 COX16 GPR22 HOMER2 KDM6A KIF5C FBXO9 ELAVL2 JPT2 TSKU HLA-C FAM13B ABCA4 CDH6 DAPK1
MAP7D1 MOG CEP57 ADAMTS7 ANKRD26 COLGALT2 FOXRED2 GJB3 INF2 PPP1CC CEP72 CCND1 SYT11 ENDOU ENC1 GRID2 PSME4 AURKA FLJ11292 CAP2 EZH1 FOXN3 ARSD DDB1 TLCD3A
KCTD7 DECR2 COL1A1 CCL25 ACVR1 ITGB2 ALDH7A1 SLC27A3 CDC42EP1 DTNA ITGB5 NR0B1 EPOR ATP5F1D HNRNPAB CLIP1 GPATCH1 CHD8 LAMB4 ARHGEF3 CAPN10 IFNW1 PTPRC AKR1B1 CRCP
TMCC1 PLS1 PRY KIF2C PPP1R14B ADCY2 BAP1 LAMA2 NPHP4 DYNC2LI1 GRN

Down-regulated or lower (93):
AAGAB, ABCC6, ABCE1, ACOT13, ACTR5, ADGRE3, ADO, AJAP1, AP4S1, APAF1, APC, ARAP2, ASB1, ATF7IP, ATP5MJ, ATP5PB, ATP6V1D, BACE2, C2CD2, C6orf62, CACFD1, CACNA1S, CALML4, CALML5, CCL22,
CDC25A, CDKL5, CHD3, CHL1, CIB2, CLDN11, CLN3, CNIH1, CNN3, CNOT4, CNTLN, COL10A1, COL4A6, COL5A1, COPB2, CRB1, CREBBP, DAG1, DAXX, DHRS9, DLK2, DSP, EBP, EGFL6, EGFR,
ELK4, ELMO1, ERG28, FAM53B, FERMT2, FLJ11292, FN1, FOXJ3, FUT6, GABBR1, GFI1B, GINS3, GNAS, GPX7, GRIN1, GUCY1A2, HMG20B, HROB, HSPD1, HSPH1, IKBKE, KIFBP, MAPKAPK5, MELK, MYCBP,
NUDT7, OXCT1, PCM1, POLG2, PPP2R5A, PRMT2IP, PRUNE1, PSMB10, RETREG2, RPN1, ST6GALNAC2, STAT5B, TIMP2, TMCO1, TMEM259, TMEM97, TOP2A, ZNF586
